GSE89018_10_v_8_cry2_mouse
Mus musculus (genes given as human orthologs), Harmonizome dataset RummaGEO Gene Perturbation Signatures

r143 wildtype mouse embryonic fibroblast hours dexamethasone 0 vs r143 cry2 knockout mouse embryonic fibroblast hours dexamethasone 12 (RummaGEO, )

Study: GSE89018
Link: https://rummageo.com/term-search?q=GSE89018
Set type: gene perturbation
Association: gene-gene perturbation associations by differential expression of genes across RNA-seq samples from NCBI GEO
Measurement: gene expression by RNA-seq

Increased expression (1488):
AAAS, ABCB7, ABCE1, ABHD17C, ABHD2, ABL1, ACACA, ACLY, ACO2, ACOT7, ACP6, ACSBG1, ACSL3, ACTB, ACTG2, ADAM12, ADAM19, ADAM9, ADAMTS20, ADAMTS7, ADAMTS9, ADCY8, ADGRA2, ADGRG1, ADGRL1,
ADORA1, ADSL, AFF1, AFF2, AGAP1, AGO2, AGPAT5, AGRN, AHCY, AHSA1, AIF1L, AIFM1, AIMP2, AJUBA, AK2, AKAP1, AKAP12, AKAP8, ALDH1A3, ALG13, ALG8, ALMS1, AMER2, AMMECR1, AMOT,
AMOTL2, ANGPT1, ANGPT2, ANK3, ANKH, ANKRD1, ANKRD10, ANKRD13B, ANKRD49, ANKRD50, ANKRD54, ANKS1B, ANLN, ANO6, ANTXR1, ANTXR2, ANXA1, ANXA6, AP1AR, AP2M1, APOBEC3H, AQR, ARAP2, ARHGAP10, ARHGAP19,
ARHGAP29, ARHGAP36, ARHGAP6, ARHGDIB, ARID1A, ARID2, ARMC10, ASB5, ASF1B, ASPH, ASPNAT, ATAD2, ATAD5, ATIC, ATM, ATP11C, ATP1B1, ATXN10, AUNIP, AURKB, AUTS2, B3GNT5, BAIAP2L1, BASP1, BAZ1A,
BAZ1B, BCL7A, BCL9, BDH1, BIRC5, BLM, BLTP2, BMAL1, BNC2, BOP1, BRCA1, BRD3, BRINP1, BRIP1, BST1, BUB1, BUB1B, BYSL, BZW2, C15orf62, C1orf21, C1QBP, C2CD2, C2CD3, C3AR1,
C4orf54, C5orf22, C6orf132, C6orf141, C8orf58, CACNA1C, CACNA1G, CACNA1H, CAD, CALR, CAMK2A, CAMK4, CAPRIN1, CARD10, CARM1, CASP2, CASP3, CASP7, CASP8AP2, CAV1, CAVIN2, CAVIN4, CBFB, CBX1, CBX2,
CBX3, CBX4, CBX5, CCBE1, CCDC117, CCDC120, CCDC134, CCDC86, CCL17, CCNA2, CCND2, CCNE1, CCNE2, CCNF, CCNJL, CCNT1, CCNYL1, CCT3, CCT5, CCT6A, CCT7, CCT8, CD24, CD44, CDC25A,
CDC45, CDC6, CDC7, CDCA2, CDCA7, CDH17, CDH2, CDH3, CDH4, CDH6, CDK2, CDK2AP1, CDK4, CDKN1B, CDS1, CDT1, CDV3, CEBPZ, CELF1, CELSR2, CEP152, CEP55, CEP68, CEP76, CFAP70,
CHAF1A, CHAF1B, CHD7, CHEK1, CHERP, CHST2, CHTF18, CIAPIN1, CIP2A, CIPC, CKAP2L, CKB, CKS1B, CLCN5, CLDN12, CLMN, CLPP, CLSPN, CLU, CLUH, CMIP, CMKLR1, CMKLR2, CNN1, CNN3,
CNOT1, CNOT3, CNOT6, CNOT9, CNTNAP4, COCH, COL11A1, COL19A1, COL4A3, COL4A4, COL4A5, COL4A6, COL6A1, COL7A1, CORO1C, COTL1, CP, CPN1, CPNE1, CPOX, CPSF1, CPSF2, CPSF3, CPSF6, CRABP2,
CRACD, CRACDL, CRCT1, CRELD2, CRISPLD2, CRLF1, CRLF3, CRMP1, CRY1, CRYAB, CSE1L, CSF3, CSNK1E, CSNK2B, CSRNP2, CSTF1, CSTF2, CTCF, CTDNEP1, CTDSPL2, CTHRC1, CTNND2, CTPS1, CTXN1, CUL4B,
CX3CL1, CXADR, CYB5B, CYLD, CYP26B1, CYRIA, CYRIB, DAB2, DACH1, DAPK1, DCAF13, DCHS1, DCK, DCLK3, DCP2, DCTD, DCTPP1, DDAH1, DDIAS, DDX1, DDX11, DDX17, DDX18, DDX21, DDX23,
DDX27, DDX39A, DDX3X, DDX47, DEK, DENND5B, DENR, DESI1, DGCR8, DGLUCY, DHFR, DHX15, DHX9, DIP2B, DKC1, DKK1, DKK3, DLC1, DLG1, DMRTA2, DNA2, DNAJC2, DNMT1, DOCK5, DOK5,
DONSON, DPF1, DPYSL4, DRAM1, DRD4, DROSHA, DTL, DTNB, DTX4, DUSP14, DUSP9, DUT, E2F2, E2F7, EBF2, EBNA1BP2, ECT2, EDA2R, EDRF1, EEF1D, EEF1G, EFCAB3, EFHD1, EFNA5, EFR3A,
EFTUD2, EGFR, EHD4, EIF1AD, EIF2S1, EIF3B, EIF3D, EIF3L, EIF4B, EIF4ENIF1, EIF4G1, EIF4G2, EIF5A, ELAC2, ELAVL1, ELFN1, ELOVL4, ELOVL6, EMD, EME1, EML4, EPAS1, EPB41, EPB41L4A, EPHB4,
EPHX2, ERCC6L, ERI1, ERI2, ERLIN2, ESPL1, ETS2, ETV4, ETV6, EXO1, EXOSC2, EXOSC8, EXT1, EYA1, EYA4, EZH2, EZR, FABP5, FADS1, FADS2, FAM107B, FAM111A, FAM124A, FAM131B, FAM149A,
FAM171A1, FAM185A, FANCB, FANCG, FANCM, FARSA, FASN, FASTKD4, FBL, FBLN1, FBN2, FBXL19, FBXL5, FBXO5, FDPS, FEN1, FEZ2, FGD6, FGF7, FGFR1, FH, FHDC1, FIGNL1, FIGNL2, FIZ1,
FKBP4, FKBP5, FLNA, FLNB, FLNC, FLRT3, FLT1, FMN2, FMR1, FNBP1L, FNDC1, FOXA1, FOXA2, FOXC2, FOXD1, FOXK2, FOXM1, FSAF1, FSCN1, FST, FTSJ3, FUBP1, FXYD5, FZD3, FZD6,
G3BP1, G3BP2, G6PD, GALC, GALNT17, GAP43, GAR1, GART, GAS1, GAS6, GAS7, GATAD2A, GBX2, GCHFR, GCLC, GCSH, GDNF, GEMIN4, GEMIN5, GEMIN6, GEN1, GFOD1, GFRA1, GINS1, GINS4,
GJB2, GJB4, GJD3, GLCCI1, GLIS3, GLRX, GLRX3, GLUL, GMPS, GNL3, GNPAT, GOLM2, GOT2, GPAT4, GPATCH4, GPBAR1, GPC3, GPER1, GPM6B, GPN3, GPR161, GPR39, GPRC5A, GPRC5B, GRAMD4,
GRB10, GRHL3, GRK3, GRWD1, GSN, GSPT1, GSTCD, GTF3A, GTSE1, GXYLT1, GYPC, H1-1, H1-5, H2AC19, H2AC20, H2AZ1, H3C1, H3C13, H6PD, HACD3, HAS2, HAT1, HAUS6, HCAR1, HCFC1,
HDAC7, HDGF, HDGFL3, HEATR1, HEATR3, HELLS, HELZ, HEY2, HHIP, HIP1R, HIRIP3, HIVEP3, HMGA1, HMGA2, HMGB1, HMGB3, HMGN1, HMGN2, HNF1B, HNRNPA1, HNRNPA3, HNRNPAB, HNRNPD, HNRNPF, HNRNPM,
HNRNPU, HOXA1, HSD17B12, HSP90AA1, HSP90AB1, HSPA5, HSPA8, HSPB1, HSPB2, HSPD1, HUNK, HUS1, HYAL2, IDH2, IER5L, IFIT2, IFRD2, IGF2BP1, IGFBP2, IGFBP4, IGSF9B, IKZF2, IL1RAP, IL1RN, IL33R,
IL34, ILF2, ILF3, ILK, IMPDH2, INIP, INO80E, INTS7, IPMK, IPO7, IRF1, IRS1, ISG20L2, ITGA3, ITGA5, ITGA6, ITGB1, ITGB3, ITIH2, ITPRIPL1, JADE2, JOSD1, JPH1, JPT1, JPT2,
JRK, KARS1, KAT2A, KAT6A, KAZN, KBTBD8, KCNK2, KCNMB1, KCNMB4, KCTD12, KDM2A, KDM2B, KHSRP, KIAA0930, KIAA1671, KIAA1755, KIAA1958, KIF11, KIF15, KIF18B, KIF20A, KIF23, KIF2C, KLF12, KLF13,
KLF3, KLF5, KLHDC8A, KLHL2, KLHL23, KLHL26, KMT5A, KNL1, KNOP1, KPNB1, KRT19, KRT20, L3MBTL2, L3MBTL3, LAD1, LAMA2, LAMB1, LANCL3, LAP3, LARP1B, LARP4, LAS1L, LBHD1, LDLRAD3, LGALS1,
LGALS9, LHFPL1, LHFPL2, LHX9, LIG1, LIN54, LIPG, LLGL1, LLGL2, LMNB1, LMNB2, LMO1, LMTK3, LPAR6, LPCAT1, LPIN3, LRP2, LRP8, LRRC59, LRRC8B, LRRC8C, LRRC8D, LRRK1, LSG1, LUC7L3,
LY6E, LY75, LYAR, MAD2L1, MAK16, MAMLD1, MANF, MAP3K14, MAP3K20, MAP3K9, MAPDA, MAPK14, MAPK4, MAPK6, MARCKSL1, MARF1, MAST4, MATCAP1, MBD4, MBOAT2, MBP, MCM10, MCM2, MCM3, MCM4,
MCM5, MCM6, MCM7, MCMBP, MDC1, MDN1, ME2, MEAK7, MED22, MEIS2, MELK, MEN1, MEST, METTL13, METTL17, METTL8, MEX3A, MEX3B, MFHAS1, MGLL, MICAL2, MIEF1, MIS12, MIS18A, MKI67,
MLLT1, MMD, MME, MMP15, MMP2, MMS22L, MORC2, MPG, MPPED2, MRPL12, MRPL19, MRPS6, MRTFA, MRTO4, MSH2, MSH6, MSL3, MSN, MTAP, MTBP, MTDH, MTF2, MTHFD1, MTMR10, MTMR4,
MYADM, MYBBP1A, MYBL2, MYC, MYCL, MYCN, MYEF2, MYH9, MYO18B, MYO1B, MYOCD, MYOZ2, N4BP3, NAA40, NAA50, NACC1, NAF1, NASP, NCAM1, NCAPD2, NCAPD3, NCAPG, NCAPG2, NCAPH, NCAPH2,
NCBP1, NDC1, NDE1, NDST1, NDUFAF4, NEDD4L, NELL2, NES, NETO2, NEXMIF, NFIB, NFKB2, NFYA, NHERF1, NHP2, NINL, NIPAL4, NIPBL, NKAIN1, NKX6-1, NLK, NLRC3, NMRAL1, NOA1, NOC2L,
NOC4L, NOG, NOL4, NOL4L, NOL6, NOL8, NOL9, NOLC1, NONO, NOP2, NOP56, NOPCHAP1, NOTCH1, NPM1, NPNT, NPPB, NRARP, NRGN, NSD2, NSL1, NSMCE2, NSUN2, NT5E, NTN4, NUDC,
NUDCD1, NUDT21, NUDT5, NUP107, NUP133, NUP155, NUP188, NUP205, NUP50, NUP54, NUP85, NUP93, NUSAP1, NXF1, OBI1, ODC1, OGN, OGT, OPN4, OPN5, ORC1, ORC6, OSBPL6, OTUD4, OXNAD1,
OXSR1, P2RX7, PA2G4, PACSIN2, PALB2, PALD1, PALS2, PAN3, PAPOLA, PARD3, PARL, PARP1, PARVB, PARVG, PATZ1, PAX8, PAXIP1, PBX3, PCBP2, PCBP4, PCLAF, PCNA, PCP4L1, PCSK9, PCYOX1L,
PDCD11, PDE10A, PDE5A, PDGFB, PDGFD, PDIA4, PDIA5, PDIA6, PDIK1L, PDLIM4, PDP2, PDPN, PDPR, PDXP, PDZD4, PELP1, PERP, PEX26, PFAS, PFKFB3, PHACTR4, PHB2, PHC1, PHC2, PHF12,
PHF14, PHF21B, PHF5A, PHF6, PHGDH, PHLDB1, PHOSPHO2, PHYHIP, PID1, PIDD1, PIEZO1, PIK3C2B, PIK3R3, PIM3, PIMREG, PINX1, PITPNM3, PITRM1, PITX2, PKP1, PKP2, PLA2G6, PLAC8, PLAT, PLAUR,
PLCB3, PLEKHA2, PLEKHA5, PLEKHG3, PLK1, PLK4, PLPBP, PLPP3, PLXNA2, PLXNB1, PLXNB2, PMM1, PNPLA2, PNPLA6, POGLUT2, POLA1, POLA2, POLD1, POLD2, POLD3, POLDIP3, POLE, POLE2, POLQ, POLR1A,
POLR1B, POLR1E, POLR2A, POLR2F, POLR3G, POLR3H, POM121C, POP1, POP4, POPDC1, POPDC2, POU6F1, PPA1, PPAT, PPHLN1, PPID, PPIH, PPIL1, PPP1R10, PPP1R8, PPP1R9A, PPP4R3A, PPRC1, PRDM15, PRDM16,
PRDX2, PREPL, PRICKLE1, PRIM1, PRKAR2A, PRKCI, PRKD1, PRKD3, PRMT1, PRMT3, PRMT5, PRMT7, PRPF19, PRPF4, PRPF40A, PRPF8, PRPS1, PRR11, PRR33, PRR5, PSAT1, PSCA, PSD, PSIP1, PSMC3IP,
PSME3, PSME4, PSRC1, PTBP1, PTBP2, PTCD3, PTCHD4, PTER, PTGIS, PTK2, PTK7, PTMA, PTPN13, PTPRD, PTPRE, PTPRZ1, PUM3, PURB, PUS1, PUS7, PUS7L, PWWP2A, PXDN, QKI, QTRT2,
RACGAP1, RAD1, RAD21, RAD23B, RAD51, RAD51AP1, RAD54L, RAD9A, RAE1, RAI14, RANBP1, RANGAP1, RASA3, RASAL2, RASL12, RASSF1, RASSF2, RASSF5, RAVER1, RBL1, RBM10, RBM3, RBM38, RBMS1, RBP1,
RCC1, RCC2, RCL1, RDH13, RECQL, RECQL4, REEP1, RETREG1, RFC1, RFC3, RFWD3, RFX3, RFX7, RGMA, RGS17, RHEBL1, RICTOR, RIF1, RIMS1, RIMS2, RIN3, RIPK4, RIPOR2, RMP64, RNASEH2A,
RNF130, RNF157, RNF168, RNF38, RNF43, ROBO1, ROBO2, ROR2, RPA1, RPA2, RPL30, RPL8, RPS25, RPS6KA1, RPS6KA2, RPS7, RPUSD1, RRAS2, RRM1, RRM2, RRN3, RRP12, RRP1B, RRP7A, RSL1D1,
RTEL1, RTN1, RUNX1, RUVBL1, RUVBL2, RYR3, S100A10, S100A6, S1PR1, SAC3D1, SAMD1, SAMHD1, SAP30, SAP30BP, SATB1, SBK1, SCAF11, SCEL, SCRIB, SCUBE3, SDAD1, SDF2L1, SEC14L1, SEC16B, SEMA3C,
SEMA3E, SEMA4F, SEMA7A, SENP1, SEPTIN11, SEPTIN5, SEPTIN6, SERBP1, SERPINE2, SET, SF3A1, SF3B3, SF3B4, SFMBT1, SGO1, SH3BGR, SH3BGRL2, SH3BP5, SH3KBP1, SHMT1, SHROOM2, SHROOM4, SIAE, SIN3A, SINHCAF,
SIPA1, SIRAL2, SIRPA, SIVA1, SKA2, SKP2, SLBP, SLC11A2, SLC12A2, SLC12A7, SLC19A1, SLC1A1, SLC1A3, SLC1A5, SLC20A2, SLC22A23, SLC23A2, SLC25A5, SLC29A1, SLC31A1, SLC35E1, SLC38A1, SLC38A4, SLC39A10, SLC39A8,
SLC43A1, SLC43A3, SLC4A4, SLC5A3, SLC6A17, SLC7A5, SLC7A6, SLCO4A1, SLCO5A1, SLF2, SLTM, SMARCA4, SMARCA5, SMARCAD1, SMARCC1, SMARCD1, SMC2, SMC3, SMC6, SMCHD1, SMIM3, SMIM36, SMPD3, SMTN, SMYD5,
SNAI2, SNAP91, SND1, SNN, SNRNP40, SNRPD1, SNRPG, SNTG1, SNU13, SNX7, SOAT1, SOBP, SORCS2, SOX11, SOX6, SPAG5, SPATS2, SPP1, SRGAP3, SRL, SRM, SRPK1, SRSF1, SRSF10, SRSF4,
SSR2, SSRP1, SSX2IP, ST6GAL1, ST6GALNAC2, ST8SIA2, STC2, STIL, STIP1, STK32C, STK4, STMN1, STMN2, STOML2, STRAP, STT3B, STXBP6, SUB1, SULF2, SUMO2, SUN2, SUV39H1, SUV39H2, SYNCRIP, SYNE3,
SYT12, TACC2, TAF1D, TAF2, TANK, TARDBP, TASP1, TBC1D1, TBC1D16, TBC1D2, TBC1D9, TCAF1, TCEAL3, TCF19, TCF3, TCOF1, TCP1, TDRKH, TEAD2, TEAD4, TECR, TEDC2, TENM3, TENT4B, TES,
TET1, TEX10, TFAP2A, TFAP4, TFDP1, TFPI, TFRC, TGFB3, TGIF2, TGM2, THOP1, THSD1, THSD4, THSD7A, TIAL1, TICRR, TIGAR, TIMELESS, TIMM8A, TIMP1, TINAGL1, TIPIN, TJP1, TK1, TLL1,
TLN1, TM9SF3, TMEFF1, TMEM109, TMEM123, TMEM131L, TMEM132A, TMEM132E, TMEM151B, TMEM164, TMEM171, TMEM186, TMEM200A, TMEM201, TMEM209, TMEM267, TMEM35A, TMEM47, TMEM74, TMEM97, TMOD2, TMPO, TNC, TNFAIP3, TNFRSF10B,
TNFRSF21, TNIK, TNMD, TNRC6A, TOMM70, TONSL, TOP2A, TOPBP1, TP53, TP53I11, TPM1, TPX2, TRANK1, TRAPPC5, TRIM28, TRIM36, TRIM37, TRIM59, TRIO, TRIP13, TROAP, TSC22D1, TSLIG3A, TSLP, TSPAN12,
TSPAN18, TSPAN7, TSPAN9, TSPOAP1, TSR1, TTC3, TTC9, TTC9C, TTK, TTLL12, TTLL4, TTYH3, TUBA1A, TUBA1B, TUBB, TUBG1, TUBGCP6, TWF2, TWNK, TXLNA, TXN2, TYMS, U2AF1, U2AF2, UBAP2,
UBASH3B, UBE2I, UBQLN2, UBQLN4, UBTF, UCK2, UGCG, UHRF1, UMPS, UNC13B, UNC13C, UNG, UPF1, URB1, URB2, USP1, USP10, USP37, USP39, USP49, USP7, UST, UTP20, UTP25, UTP4,
UTP6, VAC14, VANGL2, VARS1, VASH2, VCAN, VEGFC, VGLL3, VIT, VPS72, VSIG2, WDHD1, WDR3, WDR43, WDR46, WDR5, WDR55, WDR76, WDR77, WNK1, WNT16, WNT5B, XPO1, XPO5, XPO6,
XPO7, XRCC6, XRN2, XTBD1, YARS2, YBX1, YBX3, YEATS2, YWHAE, YWHAZ, ZBED4, ZBTB14, ZBTB26, ZBTB40, ZBTB7C, ZBTB8B, ZC3H7B, ZC3HAV1, ZC3HAV1L, ZDHHC15, ZDHHC18, ZDHHC6, ZFHX2, ZFP36L2, ZFP41,
ZFP57, ZGRF1, ZIC1, ZIC2, ZIC4, ZIC5, ZMYM1, ZMYND19, ZMYND8, ZNF106, ZNF12, ZNF184, ZNF207, ZNF22, ZNF250, ZNF280C, ZNF322, ZNF354A, ZNF367, ZNF397, ZNF462, ZNF48, ZNF518B, ZNF606, ZNF618,
ZNF638, ZNF664, ZNF687, ZNF691, ZNF697, ZNF7, ZNF703, ZNF706, ZNF782, ZNHIT6, ZNRF3, ZSCAN22, ZWILCH
